BRD-A36630025_-666_HT29_6.0_h_0.35_um
Homo sapiens, Harmonizome dataset LINCS L1000 CMAP Signatures of Differentially Expressed Genes for Small Molecules

Set type: small molecule perturbation
Association: gene-small molecule associations by differential expression of gene following small molecule perturbation
Measurement: gene expression by L1000 assay

Increased expression (22):
- ALDH5A1 (aldehyde dehydrogenase 5 family member A1)
- ITM2A (integral membrane protein 2A)
- GUSBP11 (GUSB pseudogene 11)
- RRAGD (Ras related GTP binding D)
- RFK (riboflavin kinase)
- SLC25A4 (solute carrier family 25 member 4)
- 1060P11.3
- CDK2 (cyclin dependent kinase 2)
- DTL (denticleless E3 ubiquitin protein ligase adapter)
- MZB1 (marginal zone B and B1 cell specific protein)
- CHI3L1 (chitinase 3 like 1)
- FLG (filaggrin)
- UBE2A (ubiquitin conjugating enzyme E2 A)
- ZBTB18 (zinc finger and BTB domain containing 18)
- CCNE2 (cyclin E2)
- OAT (ornithine aminotransferase)
- MEA1 (male-enhanced antigen 1)
- BTG3 (BTG anti-proliferation factor 3)
- BEX4 (brain expressed X-linked 4)
- PAQR3 (progestin and adipoQ receptor family member 3)
- GCH1 (GTP cyclohydrolase 1)
- LYSET (lysosomal enzyme trafficking factor)

Decreased expression (75):
ADGRG6, AGR2, AKAP13, AKR1B10, ALDH1A1, APOD, ASCC3, ASPM, AURKA, BMP4, CACNA1D, CEACAM5, CENPA, CENPE, CENPF, CTSC, CTSE, DKK1, DLGAP5, DNAJC12, EPS8, FAT1, FGF13, FOLR1, GPRC5A,
GPX2, HMMR, ID1, IGF1R, IGF2BP3, ITGA6, JADE2, KAT6B, KIF14, KIF20A, LAMB1, LAMC1, LPL, MAP1B, MAP4K4, MAST2, MBNL2, MECOM, MGP, MYC, MYO10, NIPBL, NR2F2, NRIP1, PAM,
PBX1, PDGFC, PIK3C2B, PLEKHA5, PLK1, PPARG, PPP3CA, PRKACB, PROM1, PSRC1, PTK2, QKI, RHOBTB3, S100P, SFRP1, SLC12A2, SMAD3, SOX9, SPTBN1, TESC, TGFBR2, TOX3, TSPAN8, ZMIZ1, ZMYND8
